# CRCGN012_HEPG2_24H:H19

Organism: Homo sapiens
Source: Harmonizome dataset Carcinogenome Chemical Perturbation Carcinogenicity Signatures
Set type: small molecule perturbation
Association: gene-small molecule perturbation associations by differential expression of gene following small molecule perturbation
Measurement: gene expression by L1000 assay

bisphenol-a 39.6 um perturbation at 24 h in HEPG2 (Carcinogenome)

Increased expression (42):
CSK, TXNRD1, UGDH, ABCC5, MINDY1, PLCB3, ANO1, PPARG, NUDT9, SNAP25, PRKCQ, MAPKAPK2, EIF4EBP1, CDPF1, HERC6, ADO, NR1H2, PCK2, MLLT11, MTHFD2, E2F2, ZFP36, VAT1, LCN2, ABHD4,
SQSTM1, P4HTM, RXYLT1, CHGB, RAB21, NOL3, TEX10, CCP110, DDIT4, INPP1, STXBP1, PHGDH, PARD6A, ABCB6, YARS1, RHCG, IDE

Decreased expression (31):
DNAJA3 HSPB1 CCDC86 CCNB1 TLCD3A ZNF586 MAP4K4 PECR SMNDC1 FAIM IARS2 CASP7 CHMP4B OXA1L ERBB2 PAM16 DSG2 CCNB2 FBXL12 PSRC1 ZNF263 MGRN1 SNX11 RFC2 BFAR
HMGCR S100A4 TIMM22 MRPL49 MPHOSPH8 HMOX2
